CFH
Homo sapiens, Enrichr library LINCS L1000 CRISPR KO Consensus Sigs

Set type: genes differentially expressed after knockdown, knockout, mutation or overexpression of the named gene
Resource: https://maayanlab.cloud/sigcom-lincs/#/Download

Up-regulated or higher (247):
ACAT1, ADGRL3, ADIRF, ADO, AHR, AIMP1, AKR7A2, ALDH6A1, AMACR, AMD1, ANP32E, APLP2, ARHGAP29, ARHGDIB, ARL6IP1, ASF1A, ASRGL1, ATF1, AURKA, B3GALNT1, B4GAT1, BEX1, BGN, BIRC5, BRCA1,
BZW1, CAND2, CAPZA2, CASP2, CBR4, CCNA2, CCNB2, CD302, CDC20, CDC42EP3, CDC7, CDK1, CDKN3, CEBPA, CILP, CLC, CLU, CNR1, COL4A3, COLEC11, COLEC12, CPVL, CRYZ, CTSO, CUTC,
CXCL12, DACH1, DBF4, DCXR, DDX3Y, DEPTOR, DHFR, DHRS2, DLGAP5, DLK1, DPYD, DPYSL2, EIF1AY, EIF4E, ELOVL6, ENC1, ENPP4, EREG, ERG, EXPH5, FABP1, FABP7, FAM216A, FBP1, FBXO11,
FBXO5, FGFR3, FJX1, FKBP1B, FRY, FST, GAMT, GAP43, GAS1, GATM, GINS1, GPM6A, GPSM2, GSTM3, HADH, HELLS, HMGB2, HMGB3, HMGN1, HOPX, IGFBP5, IMPA2, IMPACT, IQGAP2, IRX5,
ISOC1, KANK2, KCNE4, KCTD12, KDM5D, KIF20A, KLHL23, KRT19, LAMP5, LBR, LEPR, LGR4, LOXL1, LPL, LSM4, LYZ, MAD2L1, MAF, MAP7, MB, MFHAS1, MGP, MLC1, MPO, MPPED2,
MTCH2, MYCN, MYOT, NANOG, NCOA3, NDP, NDUFA3, NEBL, NEIL3, NEK2, NFASC, NFATC3, NLGN4X, NOVA1, NR1D2, NR2F1, NRGN, NUCKS1, NUDT21, OLFM4, PAN2, PBX1, PCK1, PCLAF, PCP4,
PCSK1, PDGFC, PDGFRA, PDLIM5, PDP1, PDZK1, PEG3, PKIA, PLAAT1, PLAT, PLSCR4, POGLUT2, POLE2, POLR2L, PPA2, PPP1R3C, PPP2R2B, PRDX2, PRKACB, PRKAR2B, PRKD3, PROM1, PRUNE2, PSIP1, PTX3,
RAD23B, RBP1, REEP1, RHOBTB3, RNASE1, RNASE2, RNF167, RPA3, RPRD1A, RPS4Y1, RUFY3, SAMSN1, SAP30, SCAF4, SCAMP1, SCG3, SCG5, SCGB1D2, SEH1L, SELENOP, SERPINE2, SETMAR, SFRP4, SKP1, SLC15A2,
SLC2A10, SLC3A1, SLC4A4, SLN, SMYD3, SOBP, SOCS5, SORL1, SPARC, SPIN1, SPINK2, SPTSSA, SSBP2, STMN1, STXBP2, SUB1, SYNDIG1, TEX30, TFF3, THOC7, THY1, TMEM38B, TMSB15A, TMT1A, TNNT1,
TRMT112, TRMT5, TSPAN12, TSPAN13, TSPAN5, TSPYL5, TXNIP, TYMS, U2AF1, UBE2W, UNG, USP1, VCAN, VPS13A, WASF1, WT1, ZBTB18, ZNF124, ZNF22, ZNF329, ZNF468, ZNF83

Down-regulated or lower (245):
A2M, ABCC1, ABHD4, ADM, AIM2, AKAP12, AKR1B10, AKR1C1, AKR1C2, ALDH7A1, ANXA1, APOL1, AQP3, ASNS, ATF3, ATP6V1D, AVPI1, BAG3, BIRC3, BPIFA1, BTG1, BTG3, C1S, C3, CALML3,
CARMIL1, CAV1, CAV2, CCL20, CD2, CD320, CD3D, CD55, CD74, CD8A, CDKN1A, CEBPB, CEMIP, CFB, CHAC1, CIDEC, CLEC2B, CNPY3, COG7, COL7A1, CSTA, CXCL1, CXCL10, CXCL13, CXCL2,
CXCL5, CXCL8, DEFB4A, DNAJB2, EGR1, EMP1, ENTPD1, EPHA2, FABP5, FGA, FN1, FOSB, GAB2, GBP1, GBP2, GCNT3, GLA, GNG11, GPRC5A, GRK5, GZMA, GZMK, HERC6, HLA-B, HLA-F,
HMOX1, HOMER2, HSPA1A, HSPA2, HSPA6, HSPB1, HSPB8, IFI16, IFI27, IFI35, IFI44, IFI44L, IFI6, IFIH1, IFIT1, IFIT2, IFIT3, IGF2R, IGSF1, IKBKE, IL1R2, IL1RN, IL2RB, IL32, IL6,
IL7R, INHBB, IRF7, IRF9, IRS2, ISG15, ISG20, IVL, JAG1, JAK1, JUNB, JUP, KLK10, KRT13, KRT14, KRT15, KRT16, KRT17, KRT5, KRT6A, KRT6B, KYNU, LAMB3, LAMC2, LAMP3,
LBH, LCK, LCN2, LGALS3BP, LIF, LITAF, LPAR6, LRP10, LTB, LTBR, LY6D, MAFF, MAGEA3, MAP4K4, MICA, MOCOS, MT1G, MT1X, MT2A, MVP, MX1, MX2, MYO1B, NELL2, NFE2L3,
NFKBIA, NR0B1, NR4A1, OAS1, OAS2, OAS3, OASL, P4HA2, PARP12, PDZK1IP1, PERP, PGD, PGGHG, PHF11, PI3, PIK3CD, PLEK2, PLVAP, PLXNA1, POLD4, PPL, PPP1R15A, PRAME, PRF1, PSMB8,
PSMF1, PTGES, PTK2, RABEP2, RELB, RHCG, RHOF, ROBO1, RRAD, RSAD2, RTP4, S100A2, S100A7, S100A9, SAMD9, SASH1, SAT1, SERPINB1, SERPINB3, SERPINB4, SERPINF1, SFN, SH3GLB1, SHTN1, SIK1,
SLC7A11, SLPI, SOCS1, SOD2, SP100, SP110, SPINK5, SPON2, SPRR1A, SPRR1B, SPRR2B, SPRR3, SQSTM1, SSX1, STAT1, STAT3, STAT6, STEAP1, TAP1, TGFA, TGFBI, TGM2, TIPARP, TM4SF1, TMBIM1,
TMEM140, TNFAIP3, TNFRSF10B, TNFSF10, TNIP1, TRAF3IP2, TRIM22, TRIM29, TXLNA, TYMP, UBB, UBE2L6, USP18, VAT1, WFDC2, WSB2, XAF1, XCL1, ZC3H12A, ZMAT3
